# CPC014 HT29 6H-BRD-K72703948-10.0

Organism: Homo sapiens
Source: Enrichr library LINCS L1000 Chem Pert
Set type: genes differentially expressed after treatment with a drug or compound
Resource: https://clue.io/

Up-regulated or higher (17):
- ACTL7A (actin like 7A)
- ADA (adenosine deaminase)
- ATXN1 (ataxin 1)
- CUL9 (cullin 9)
- DACT1 (dishevelled binding antagonist of beta catenin 1)
- DCAF11 (DDB1 and CUL4 associated factor 11)
- DYNC1LI2 (dynein cytoplasmic 1 light intermediate chain 2)
- EBP (EBP cholestenol delta-isomerase)
- ECPAS (Ecm29 proteasome adaptor and scaffold)
- GNAI2 (G protein subunit alpha i2)
- IDUA (alpha-L-iduronidase)
- MAPKBP1 (mitogen-activated protein kinase binding protein 1)
- NALF2 (NALCN channel auxiliary factor 2)
- PPFIBP1 (PPFIB scaffold protein 1)
- PRORP (protein only RNase P catalytic subunit)
- STX1A (syntaxin 1A)
- TG (thyroglobulin)

Down-regulated or lower (34):
- ACSBG1 (acyl-CoA synthetase bubblegum family member 1)
- ADAM17 (ADAM metallopeptidase domain 17)
- AIF1 (allograft inflammatory factor 1)
- ASIC2 (acid sensing ion channel subunit 2)
- ATP5MJ (ATP synthase membrane subunit j)
- AURKA (aurora kinase A)
- BCL7A (BAF chromatin remodeling complex subunit BCL7A)
- CACNA1I (calcium voltage-gated channel subunit alpha1 I)
- CACNB1 (calcium voltage-gated channel auxiliary subunit beta 1)
- CD84 (CD84 molecule)
- CEP85 (centrosomal protein 85)
- CLPTM1 (CLPTM1 regulator of GABA type A receptor forward trafficking)
- COBLL1 (cordon-bleu WH2 repeat protein like 1)
- CSRNP2 (cysteine and serine rich nuclear protein 2)
- CSRP2 (cysteine and glycine rich protein 2)
- DDIT4 (DNA damage inducible transcript 4)
- DPP6 (dipeptidyl peptidase like 6)
- EDA (ectodysplasin A)
- FAM149B1 (family with sequence similarity 149 member B1)
- FAM153A (family with sequence similarity 153 member A)
- FTSJ1 (FtsJ RNA 2'-O-methyltransferase 1)
- GABRE (gamma-aminobutyric acid type A receptor subunit epsilon)
- GABRR2 (gamma-aminobutyric acid type A receptor subunit rho2)
- HLA-DRA (major histocompatibility complex, class II, DR alpha)
- ITCH (itchy E3 ubiquitin protein ligase)
- MRPL19 (mitochondrial ribosomal protein L19)
- MYO10 (myosin X)
- NIPSNAP1 (nipsnap homolog 1)
- PGRMC1 (progesterone receptor membrane component 1)
- RAC2 (Rac family small GTPase 2)
- RIGI (RNA sensor RIG-I)
- SH3BP5 (SH3 domain binding protein 5)
- SMNDC1 (survival motor neuron domain containing 1)
- TNIP1 (TNFAIP3 interacting protein 1)
